Set: KCNMA1 knockdown 96h HA1E
Species: Homo sapiens
Database: Enrichr library L1000 Kinase and GPCR Perturbations
Set type: genes differentially expressed after knockdown, knockout, mutation or overexpression of the named gene
Resource: https://clue.io/

Up-regulated or higher (300):
AKAP17A, AMPD2, ANGEL1, APC2, APOE, APOL2, ARCN1, ASMTL-AS1, ATG4A, AVPR1A, AXIN1, B3GALT4, BICRA, C1orf35, C1QTNF1, C2CD3, C2orf42, C6orf47, CABP5, CACNA1G, CALCR, CC2D1A, CCDC30, CCDC40, CDH20,
CDK13, CFAP43, CFAP46, CHD4, CHRNA10, CHRNB4, CLCC1, CLEC4E, CLEC4M, CLK2, CMKLR2, CNOT4, CPLANE2, CPSF1, CPT2, CRHR1, CRTC1, CRYBA4, CRYBG2, CSF1, CSF2RA, CSPP1, CSTA, CUL7, CUL9,
CXCR6, CXXC1, CYP2B6, CYP2D6, DAPK2, DEPDC5, DLX6, DMC1, DNAH6, DNAH9, DRICH1, EBF2, EDA, EDN2, EPS15L1, ERCC5, ESRRA, FAM204A, FASLG, FBXW10B, FDXR, FETUB, FGD2, FKRP, FLRT1,
GAS8-AS1, GDAP2, GDF11, GFM1, GFRA2, GGTLC2, GJB5, GLG1, GLP1R, GMEB2, GMIP, GPR132, GSTZ1, H2AC4, H2BC11, H3-4, HDLBP, HES2, HLA-DRB4, HLCS, HNMT, HNRNPA1, HS3ST3B1, IFT27, IGSF9B,
IKBKB, IL13RA1, IL1RN, IL23A, INPP1, IRGQ, IRS4, IST1, KATNIP, KCNH4, KCNIP1, KCNJ13, KCTD17, KDM4A, KDM4C, KDSR, KIF24, KIF25, KIF25-AS1, KIR3DL1, KMT2D, LCAT, LCMT2, LIFR, LILRB5,
LIMK1, LINC02249, LOC100506469, LOC100506571, LOC390940, LOC646934, LOC730227, LPAL2, LTF, LUC7L2, MAGEB3, MAGEL2, MAL, MAML3, MAPK4, MAPK8IP3, MATN1, MAU2, MBL1P, MED12, MGAT5, MLL4, MPPED1, MR1, MTF1,
MUTYH, MZF1, NAA40, NAT8B, NCBP3, NCOR2, NCR1, NFX1, NGDN, NHLH2, NMT1, NPHP4, NPY4R, NRAS, NUMB, ODAD2, OR1F2P, OR3A2, OR3A3, OR7A10, OR7A17, OSBPL7, P3H3, PAPOLG, PARP1,
PCDH11Y, PCDHA5, PCDHGA11, PCNX2, PCYT1B, PDE3A, PDE7B, PEX16, PHLDB1, PHTF1, PIDD1, PIK3R4, PLEKHO2, PLXNB2, PNLIPRP1, POLR2A, POU2F2, POU6F1, PRAMEF12, PRKCH, PRKD2, PRSS22, PRX, PTAFR, PTPRJ,
PTPRU, RANBP10, RAPGEF3, RASAL2, RBBP6, RBM19, RBM26, RBM34, REC8, RIOX1, RNASEL, RNF185, RNF24, RNF40, ROM1, RPL37, RPL6, RPN1, RPS19, RPS28, RRBP1, S1PR2, SAFB, SAFB2, SAGE1,
SART3, SCPEP1, SEC24D, SEL1L, SERPINA3, SETX, SIGLEC8, SIN3B, SIX2, SLC18A3, SLC2A11, SLC4A5, SLC52A1, SLC6A11, SLC6A13, SLC9A8, SNAPC3, SNAPC4, SNX13, SOCS1, SOX15, SPAG7, SPP1, SRRT, SSTR1,
ST3GAL1, STAM2, SUGP1, SUPT20H, SYF2, SYNJ1, SZT2, TAF1C, TAOK2, TBK1, TCFL5, TET3, TGFA, THTPA, TLL2, TMEM258, TNR, TP53BP1, TP63, TRAF3IP2, TRIM26, TRIP11, TRMT44, TRPM1, TSC22D3,
TUBA8, UPF3A, UPF3B, VCPIP1, VDR, VSTM4, WDR77, WNT2B, YIPF4, ZBBX, ZBTB40, ZBTB6, ZBTB7C, ZFTRAF1, ZKSCAN5, ZNF112, ZNF142, ZNF224, ZNF227, ZNF3, ZNF446, ZNF45, ZNF79, ZNF8, ZZEF1

Down-regulated or lower (300):
ERI3, ECT2, ST8SIA2, CDC45, EEF1E1, HRK, PPM1A, POLR3F, NCAPG, TRAIP, NF2, SRSF1, ACTL6B, IGHG1, HRH2, RAD51, CACNB1, GRIN2B, ACTR5, RAB3D, KSR1, ZSCAN12, GABRG3, KCNQ3, GNB1L,
CNKSR2, DDX28, DOC2A, GAPDH, PCDHA9, GPATCH4, AURKA, TAAR3P, RLIG1, CDC20, NECAB3, PRKACG, UBE2K, MRPL4, POLR2C, CPAP, MCPH1, GLRX3, MYO15A, NUP54, SSX7, DRG2, XCR1, MRPS27, ATP2B3,
DECR2, SYTL2, SIRT5, AMELY, TTK, JPH2, DSCR4, USP14, DCAKD, VPS26C, KIR3DX1, PKNOX1, CUL2, NCS1, SCCPDH, CENPO, YIF1B, CLASP2, FASTKD4, SRPK3, CDK16, MYCNOS, ODF1, NMT2, TAS2R7,
TACO1, RIF1, LMAN1L, NPRL3, CEMP1, FBXL5, NOL10, AMBN, ETV3, DHFR, SLC14A2, CCIN, TOLLIP, SNX3, CPLX2, ABCA2, RPS14, CACNA1S, HTT, FOXE3, ART1, ATP6V1D, RPS29, FKBP8, RGS11,
MAD2L1, RNF2, PPP1R2C, PKLR, ELK4, LY6G6E, AVL9, FOXN1, CDC23, CCNB1, KLHDC3, GNL3LP1, MED27, HSF2, TIAL1, JPT2, BFSP1, ADAM20, KIF26B, AGTPBP1, MAP3K10, BUB1, SPRYD7, DUS4L, DUSP13B,
SCNN1D, CDCA8, ACSL6, OXSR1, EPM2A, SCNN1G, ANGPT4, OR2H2, DBNDD1, HMBS, SOCS7, GUCA1B, MTMR8, PDS5A, GYPA, ZNF639, HJURP, VN1R1, CDC25C, SUCLG1, PTPN21, SLC5A4, MLST8, SCAMP1, NCAPH2,
UCP3, PGK2, NUSAP1, PCIF1, KRT19P2, MTNR1B, NECAB2, MVD, PARPBP, SGCA, HYAL3, AKAP6, NPAS1, TPI1, ATP5F1C, PRO2964, TEX13A, CCNE2, LARP4B, CDCA3, KDM3A, CNGB3, PRM1, NPY2R, GIPR,
FGF3, REEP5, PPP2CB, FAM66D, CZIB, RGSL1, TRMT61A, SCN8A, PDAP1, OAZ3, DLGAP5, BRF1, CRBN, DSTYK, RFPL3, SIPA1L3, TIMM17A, TRBV10-2, ARMC9, ENOPH1, CYP2U1, AUNIP, ZP2, MCMBP, SDHB,
PTCH2, ATP1A3, PHAF1, RAC3, SLC25A23, TMEM183A, PRKAR2A, APC, WNT8B, FNDC8, CCNA2, CDKN3, CUL3, STAU2, DUS2, TAFAZZIN, MIR600HG, BIRC5, PMF1, FGF6, CETN1, HMOX2, PDE11A, BRSK2, SLC30A5,
LDB3, SMIM2, ZNF174, PSORS1C1, FBXO5, PTTG3P, EIF4G2, CDH18, MCCC2, GNG13, RUNX1, PSMD12, HDAC2, MAGEC2, SGF29, RPS15A, LOC100128640, HNF1A, NDUFS1, BTF3, CDKN2A, CHRNA2, GABRR2, BNIP1, ICMT,
PYGL, MLLT10, MTHFR, AZGP1P1, PDLIM7, BCKDHB, COQ7, FRMPD4, GLRB, CDK1, ERBB3, EXOSC2, GYPB, PFDN1, RBMS2, PADI4, RANBP1, HMMR, LSS, FBXL18, MRPS12, SSX2IP, PAM16, ATAD3A, RUNX2,
ERICH1, PIK3CB, NDUFA9, UBE2D2, CHRNE, TAF9, NTSR1, BTBD7, SLC9A2, MVK, RUFY3, CAMTA1, FSTL4, PANK3, RPL9, XIST, WDR55, IBA57, SPN, HYDIN, RAD17, IL17A, SAMD4A, USP29, NCKIPSD
